Gene list: Restricts Fetal Placental Adversely GSE157132 1
Species: Mus musculus
Database: Enrichr library RNAseq Automatic GEO Signatures Mouse
Study: GSE157132
Set type: genes differentially expressed between conditions of a GEO RNA-seq study

Up-regulated or higher (250):
Aar2 Abcb8 Abcc8 Abcd1 Abhd17a AC168977.1 Acads Aco1 Adh6b Adissp Ahcyl2 Alas2 Ap1b1 Ap2m1-ps Ap5b1 Arid1b Arvcf Asap2 Axin1 Bag6 Bank1 Batf2 BC052040 Bckdk Bend3
Blvra Bmp10 Btbd9 Camk2d Castor1 Ccdc38 Cd22 Cdc34 Cdc50c Cdip1 Chrnb3 Clpb Cmtr1 Cnnm1 Coa7 Cox10 Cox15 Crb2 Cryl1 Cxxc5 Dennd1b Dennd4a Dffa Dhx37 Dmrtb1
Dnajc11 Dot1l Dynll2 Eif4ebp2 Eipr1 Enoph1 Ephx2 Ergic1 F2rl3 Fadd Fbxo34 Fig4 Flrt1 Foxn3 Frmd5 Gabrg3 Galnt2 Gatad2a Gle1 Gm10052 Gm10356 Gm10653 Gm12751 Gm12960 Gm13453
Gm14326 Gm26558 Gm3200 Gm3755 Gm38393 Gm4724 Gm4767 Gm5446 Gm5822 Gm6210 Gm7367 Gm7890 Gm9392 Gphr Gse1 Hba-a1 Hba-a2 Hba-x Hbb-bs Hbb-bt Helz Hipk2 Htt Iba57 Imp4
Ints10 Jrk Kansl1 Kat14 Kcng2 Kcng3 Kcnh7 Kcnj5 Kcnn1 Khdc1c Kif16b Klre1 Lcmt2 Ldhb Lmntd1 Lypla1 Mcoln3 Meak7 Mecr Med12l Mfsd12 Mpp7 Mrpl4 Mrrf Mtmr3
Mtmr9 Mtor Mtus2 Mylk3 Myo18a Naif1 Ncoa3 Nelfb Nhsl1 Nlk Nop9 Nosip Npl Nppa Nsf Nudt7 Opa3 Otulin Palm3 Pcca Pes1 Pgap3 Pi4ka Pkp4 Plekha7
Pls1 Polr2e Psmd11 Psmd6 Ptp4a3 Rab11fip4 Rab1b Rab8a Ralgps1 Rbm34 Rbm42 Rilpl2 Riox2 Rnf207 Rnf44 RP23-145I16.3 RP23-434H18.4 Rpl15-ps2 Rpl30-ps1 Rpp25 Rps15a-ps7 Rpsa-ps9 Rreb1 Rrp12 Rsad1
Rtf1 Sack1d Samm50 Tdh Sema4b Serinc4 Sgk3 Sgsm2 Sh3tc2 Shq1 Sik3 Slc12a7 Slc20a2 Slc22a23 Slc22a3 Slc35f2 Slc39a10 Slc47a1 Slx4ip Slx9 Smarcb1 Smg6 Sms-ps Snap91 Snca
Snx17 Sp110-ps2 Spsb4 Add1 Stn1 Stoml2 Ston1 Ston2 Strada Syt14 Szrd1 Tbc1d13 Tbc1d14 Tbc1d4 Tbc1d5 Tbx20 Tex30 Tfip11 Tm4sf5 Tmem177 Tmem181b-ps Tmem229b Tmem94 Tmub1 Tomm5
Tpm3-rs7 Trmt44 Trmt61a Tsen34 Tsen54 Tssk6 Ubac2 Ube2l6 Ugt1a7c Unc119 Upk3b Usp39 Usp5 Vps33a Vps53 Wasf2 Zbtb14 Zdhhc23 Zfp319 Zfp362 Zfp395 Zfp526 Zfp97 Zfyve26 Zscan25

Down-regulated or lower (250):
Tpm2, Atp8b5, A3galt2, Fcrl2, Zdhhc1, Slc2a10, Tmem213, Spag8, Lrrc71, Nap1l5, Itga7, Ophn1, Gsta1, Nme5, Bmerb1, Cdk10, Or51ab3, Cfap119, Spmip6, Fgfr3, Syt9, Lrrc34, Cldn10, Catip, Lrp3,
Frmpd2, Cpne2, Macc1, Arhgef28, Syngr3, Dnah10, Efhb, Dsel, Tle2, Tagln3, Fgfr4, Styxl1, Nrbp2, Ccnl2, Barx2, Cthrc1, Spag16, Ngb, Iqcg, Gpx2, Chrm3, Pglyrp1, Atp1a2, Fam227a, Eno4,
Gdap1l1, Ttc16, Hmcn2, Ssc5d, Jsrp1, Slc44a3, Frzb, Fgfbp3, Myom3, Cimap1b, Ism1, Nipal2, Ttc9, Tmtc2, Stk36, Gsto1, Cd177, Ltbp2, Vwa5b2, Plaat1, Tmem232, Atp6v1c2, Cdhr4, Klk14, Hcar2,
Entpd4b, Dock3, Tmsb15l, Myh13, Higd1a, Cxcl17, Scgb1a1, Ankub1, Fxyd4, Srcin1, Ttll3, Mak, Fam161a, Rab36, Ccdc33, Vstm2b, Rsph10b, Spdef, Tspyl2, Rtn2, Col22a1, Stbd1, Sult1a1, Kcns3, Dnah12,
Hp, Tpd52l1, Gm14173, Foxa1, Stx19, Cfap91, Timp4, Pcdhga8, Tmem212, Crlf1, Jhy, Alox12, Fcgr1, Grep1, Fank1, Tmprss13, Rarg, Slc6a14, Nkiras1, Dpep2, Gm10343, Saxo4, Ms4a14, Nrxn2, Padi1,
Rab40b, Neurl1a, Ret, 1700088E04Rik, Ttc21a, Cfap61, Arhgef19, Lrig3, Calml3, Fhl1, Pkhd1, Mchr1, Tshr, Lox, Sptbn2, Ntrk2, Duox1, Cdkl4, Uox, Cfap100, Rab25, Rai2, Nkd2, Dnal1, Enkur,
Slc25a27, Prpf39, Nkd1, Dnah6, Amigo1, Cfap69, Mal, Gpihbp1, AU021092, Scara5, Cetn4, Cfap97d2, 2310034G01Rik, Col17a1, Hoxb5, Rgma, Erich2, Cfap251, Reck, Gm973, Klk10, Gm19040, Ccdc150, Glb1l2, Hepacam,
C1qtnf3, Zcchc7, Fgf7, Foxf2, Muc4, Pitpnm3, Ip6k3, Ankrd37, Lrrc51, Cfap144, Pdlim3, Tekt1, Ltf, Slc18b1, Cp, Barx1, Saxo2, Stmnd1, Micu3, Cfap77, Wfdc3, Ccdc157, Hephl1, Wnt5a, Tbc1d19,
Gm42857, Cfap70, Ccdc17, Gm27029, Ppil6, Col4a3, Iqcb1, Nme9, Dnaaf19, Col4a4, Wsb1, Col8a1, Ttc41, Tacstd2, Rsph1, Pacrg, Ldlrad3, Tbx1, Mob4, Glrb, Cfap126, Wdr93, Trmu, Napb, Bicdl2,
Dlec1, Cntn1, Noxo1, Vegfd, Nptx1, Cfap96, Dnase1l2, Otx1, Jam3, Elf5, Ccdc87, BC051019, Adcy2, Mok, Eno2, Tspan1, Nek5, Gem, Cbr3, Cfap221, Cfap90, Amy1, Tceal3, Coq10a, Muc20
